CRCGN015_HEPG2_48H:A13
Homo sapiens, Harmonizome dataset Carcinogenome Chemical Perturbation Carcinogenicity Signatures

2-amino-5-(5-nitro-2-furyl)-1,3,4-thiadiazole 96.45 um perturbation at 48 h in HEPG2 (Carcinogenome)

Set type: small molecule perturbation
Association: gene-small molecule perturbation associations by differential expression of gene following small molecule perturbation
Measurement: gene expression by L1000 assay

Increased expression (847):
ABHD4, TOMM34, CTSL, CDPF1, IL4R, FHL2, H2BC21, TRIB3, GRB10, INPP1, FOSL1, NANOS3, TRIB1, CHIC2, HSPBAP1, ARHGEF2, TXNRD1, IFRD1, IER3, MAPK13, NUDT9, DLGAP3, STX1A, YARS1, HMOX1,
YRDC, SARS1, SPSB1, MNT, MKLN1, CASC3, KLHL21, SQSTM1, TUBB6, PLK3, MAFG, TTC4, LOC128125814, DNTTIP2, TERF2IP, REXO2, MAP1LC3B, GARS1, ITPKC, SERPINE1, SERPINB8, RHOF, LRP10, SRPX, EGR1,
ANKRD11, ZFP36, PSMD2, PMAIP1, DDRGK1, SUCO, CD55, GPC1, RTCA, DNAJB2, NUP58, CSRNP2, DDX27, HECTD3, STXBP3, SH3BGRL3, RRAGC, MTHFD2, RALB, AARS1, SLC35F2, AMPD2, BECN1, THBD, STRN4,
CDK17, LAMTOR5, GNAI1, FCHO1, PHC2, PPP1R15A, TM2D1, CARS1, VPS37B, VAT1, UBAP1, PPP2R5E, CAMTA2, TM4SF1, EIF6, PHLDA3, ATF3, RAB9A, EIF4G3, ST3GAL1, CSGALNACT2, SYNRG, SMAD3, WDR47, PROCR,
FAM50A, EXOC1, MICAL1, SLC20A1, PFDN2, MBD1, DNAJC2, LIF, SPECC1L, TIPARP, TIMM22, KCMF1, PSMB5, HCFC2, BCL10, BLCAP, JUN, MAP1S, PPP4R1, LOC102724428, H2AC6, AOC2, UBR4, SQOR, PHF21A,
MAP7D1, CLK3, CBX6, ASNS, LHFPL2, ATG2A, GPN2, AGO2, GCLM, SLC4A1AP, BLVRA, GADD45B, KDM6B, S100A11, BUD31, YY1AP1, PTS, LY96, ITGA5, DAD1, ATG2B, MYT1, ZPR1, PWP2, FES,
KEAP1, RAB22A, CLPX, LONRF3, TNFRSF1A, GTF2B, NDEL1, DUSP5, RPS6KA2, SMG5, MAP1B, GLRX2, ZFYVE26, COQ10B, ZDHHC7, NPC1, NARS1, SLC7A11, KLC1, NSUN3, SERTAD2, RNFT1-DT, RPF1, AEN, HTATIP2,
RUBCN, RNF24, RAB11FIP5, ARHGAP12, TIGAR, TRIP4, STX3, GTPBP2, MEAF6, STX12, RHOC, PHF20L1, FOXJ3, UBE2Q1, PELO, RPH3AL, ANKRD1, PRKCD, AARSD1, VSIG2, RMC1, SMAGP, MOSPD1, IL37, NAPG,
BYSL, SERPINB1, LACTB2, RBPJ, NSFL1C, MTX2, GNL2, BCR, DVL1, ELOVL1, SH3GLB1, CLIP4, EPHA2, CDC42BPB, DCUN1D2, ZFAND5, PES1, PDCD10, DIABLO, ACTR10, EIF2B2, FGF7, B4GALT3, MARS1, CLIP1,
NOTCH2NLB, ATXN3, CSNK1E, CARD9, GFPT1, FAM131A, MACF1, AUP1, NDUFAF1, C2CD2, SMURF1, PRPF3, OSBPL2, ZNF562, TNFRSF1B, RNF220, SNX16, LAD1, CAPZA1, RLF, POGK, YTHDF1, TBK1, RIOK3, PTPN12,
AREL1, CDA, ANKRD27, HDAC5, FAM110B, ARAP2, PEX13, DYNC1H1, CDCP1, ATF4, ARFGAP1, MFSD1, LSG1, RAB4B, QTMAN, JOSD1, PUS7, PTK6, AIRIM, PRDM4, LRRC8B, PSPC1, ZNF783, SERPINB2, RSF1,
LTBR, ZEB2, TJP1, DNAJB4, UCHL3, LIN37, UPP1, CORO2B, ITCH, WDR41, EPHX3, JMJD1C, ERCC6, NAMPT, ABCA8, ANKRD12, TLE3, JMJD6, OSMR, TUT7, OSBPL3, MEF2D, HOPX, MAPK12, KLHL4,
IPPK, EIF2B4, SH2B3, CPEB1, CDR2L, ZNF410, ABCB6, BMPR2, STX6, PPARD, YEATS2, TRIM33, LAMA2, SIN3B, UBE2A, UTP11, POLD4, RALGAPB, TSG101, CEBPZ, RAB3B, TMC7, ITPA, ATP6V1E1, CASP4,
MPV17, EMC7, CAP1, ATG101, MXD1, ACOT9, RAP1GAP, AKAP13, MRC1, NOP16, UCK2, CAPRIN2, PFN2, STAM2, DRAP1, ADAM17, ACVR1, CLDN4, RABGGTA, EIF3D, PPCDC, NR4A2, TOR4A, HEBP1, BRD4,
FHOD1, C6orf89, ISG20, EIF4ENIF1, WDR37, ULK1, ABCC1, MEAK7, CH25H, MCCC1, RAB5IF, ATG4A, ZNF79, RBCK1, BABAM2, KRT19, ASPH, DSG2, NABP1, PANK2, NDUFS2, EPN2, TBXT, SLC27A3, ARL8B,
RB1CC1, ATP13A2, ITSN2, MYCT1, GSTT2B, PPP1R14B, ITGA10, BANP, TRPV2, TP53I3, ZNHIT6, NCOA6, ALOXE3, DVL3, UPK1A, DHRS7, GADD45A, ZMIZ1, KDM7A, PLAAT1, KPLCE, MIDEAS, RYBP, KIF3C, VPS37C,
SPG21, GSK3B, TMEM59, SCYL3, FBXO28, TSLIG3A, DYNC1LI1, STAMBP, PCDHGA5, PDCD11, WDR44, STRN3, DLGAP4, LYVE1, RASAL2, STAT6, CRISPLD2, LAMTOR3, MRM3, LRRC8D, RYR1, LY6D, SCRN1, BCAR3, ADAP2,
RCOR1, BCAS2, MS4A4A, MVP, RNF111, CHST7, FOXO1, VPS4B, B4GALT5, NLRP1, KDM3A, PDCD6IP, ZNF23, PPP1R13L, CDKN1C, IL36G, AK6, TUBA4A, DUSP12, SDF2, CREM, GPATCH3, SEC22A, AVL9, GLTP,
PDGFA, PTX3, ABHD5, PLAUR, LRIG2, PITPNB, TAX1BP1, NECAP1, ITPR3, EGFR, SLC6A6, LRRC42, RNF10, FOSL2, GABARAPL1, MED8, CYP24A1, PCNX1, NRP1, CCDC90B, RTF2, IGF2R, MON1B, APPL2, MAFF,
TSPO, MMRN2, IP6K2, FASTKD5, MAFK, MYO9A, SFTPD, KPNA4, GCNT3, EFS, ZBTB11, CABYR, TAOK3, SOWAHC, PPRC1, ELMO2, SERINC3, WSB2, RAP1GAP2, TMEM147, ASAP1, RASSF2, PLEKHM1, ORMDL2, NAA16,
HPS5, CDC42EP2, MYO6, AP4S1, EIF2B5, PORCN, ZNF750, WDR3, SUPT7L, TMEM208, TFE3, ATP5PB, NOP2, ERCC1, IQCB1, TMEM127, SNAPC1, SFT2D2, PSMA5, LRCH3, MARK3, TRIM13, MEX3C, GRPEL1, ZDHHC18,
MYL12B, GSTM3, H2AC7, INTS6, USP4, ARHGAP22, GBE1, ANGPTL2, CAVIN2, MICALL1, INPP5B, TXNL1, KLF9, VPS8, PSMD9, FAM193A, POLR3E, CAVIN1, ADGRF5, TIE1, ARHGAP10, PRSS3, ZFP69B, RNF25, MAP4K3,
IGF2BP2, SS18L1, PDCL3, NRDC, AKTIP, FEZ2, PHLDA2, ARC, TSC22D4, LGALS7B, GBA1, PRAF2, PTH2R, PLEKHB2, CNKSR1, LYPD3, SPANXB1, FBXO42, TMEM184B, PIAS3, MAST4, FCN3, SCG5, EIF5A2, CRCT1,
SMUG1, AQP3, PTBP2, RNF13, CREB5, ASAP2, ITGA2, BTG3, TMEM131, SETBP1, NGLY1, MTHFSD, GCC2, RABAC1, FNDC4, TGFBR3, PER1, IRGQ, BAZ1A, CCNL1, RHOQ, FAM222B, FKRP, PPP2R2D, NOP10,
PIEZO2, KLHL36, PAMR1, TUBG2, GDI1, LCE2B, PARVB, FRY, AGFG1, WBP4, TFB2M, SLC38A7, ALAS1, CCL13, ZNF276, GAREM1, SYNGAP1, ELF4, KDSR, CEPT1, MTMR3, KCTD5, SNRNP35, CLN8, TSC22D2,
SUSD6, ECPAS, UGDH, FLAD1, ACOT8, POLR3F, STK17A, TRIAP1, RHBDF1, ANKS1A, COLGALT2, ARFGEF2, GALNT10, JAK1, DDIT4, CYP4F11, EGR3, FAM53C, PDE2A, WDR26, CLTB, WIPI1, MFN1, SLC35G2, RNMT,
WARS1, ZNF593, AREG, ZNF226, TAF2, MACIR, ZBTB43, SUPT5H, DCLK1, PRDM8, DENND4B, RGL2, NR4A3, TTLL12, RSRC2, MAPKBP1, WIPF2, PANK4, TGM2, HLX, VEGFC, PCDH17, RPP25, BMS1, TGM3,
LY6G6C, FEM1C, RUSC2, F2RL1, PCGF1, VAPB, ATOSB, PTPRM, ZNF337, EOLA1, LAMC3, IL13RA2, TBX2, ACTR8, HIF1A, KCNK7, ATP6V0E1, PSMD14, PSMD13, ARHGEF5, CRYBG3, PRELID3A, TBPL1, RGS4, KPNA6,
PRMT5, MMP24-AS1-EDEM2, ABCG1, MORC2, MARF1, TIMP2, UBA3, IDS, RAB11A, ZNF133, ABL2, RAP1A, TUFT1, GNAI3, GGT5, MCL1, KIAA0319L, ALOX12B, CSNK1G3, WDR13, CEP170, SACS, SKIC2, TRAPPC12, ASCC2,
AKR1B1, EDEM1, RAB3GAP1, IL36R, TRIP12, VEGFD, UVRAG, SURF2, DPF2, SLC75A1, ZNF222, SPG11, MYNN, SHROOM2, IL6R, TNIP2, YPEL5, SLC35F5, FLCN, PAFAH1B1, LAMB3, BRWD1, DNMT3A, KIF16B, CCDC51,
RBM19, GCC1, SLURP1, DDX43, HAS2, WARS2, STOM, SLC25A32, MLH3, MMRN1, BRD1, TRAPPC10, NYNRIN, FOSB, NCOA1, TRIM62, ATP6V1H, ABCC4, RND3, NXF3, BCOR, TBC1D2, SNCG, CNIH4, ABCB9,
ALOX5AP, LTBP3, LGALSL, CCDC68, STEAP1B, LDOC1, SMURF2, DUSP28, ABCC5, TTC19, BACH2, TNFRSF10D, USP15, SLC25A24, SLC1A5, TOM1, PPP3R1, RNF19B, RGS16, PIWIL2, PLXNC1, TRAFD1, VAMP4, DMRT1, EIF1,
C1QB, TRIM45, SLC9A1, CCDC93, ZNF274, CD9, STMN2, ITGB5, YAF2, MACO1, ANKLE2, ZNF84, USP3, CRLF2, SMIM44, PPARG, MMAB, DENND4A, MBNL2, ANXA8L1, VPS35, SLC35C1, OVCA2, KLHL18, UBE2K,
PTPN14, CYTH2, SCAF4, MAP2K1, UBXN7, TES, HSD3B2, AK5, CSNK2A2, LMO4, ZYX, ZNF7, SCPEP1, ABTB2, CYP11A1, TALDO1, RNASE7, RNF8, DRAM1, DNAJB14, ASB6, TFIP11

Decreased expression (824):
MCM3, CCNB2, CCNA2, KIF11, KIF20A, CCNB1, APOA2, BIRC5, TOP2A, HADH, FDFT1, DLGAP5, APOH, KIF4A, ASF1B, MAD2L1, NCAPG2, C5, CDC20, TK1, HMMR, CDK1, ASPM, ZWINT, UBE2C,
MCM10, RRM2, HMGA2, DHFR, NUSAP1, CDC45, PLK1, FEN1, ALDH1A1, TRMT5, GINS2, PECR, LBR, KIFC1, KIF15, NEK2, B4GAT1, HAT1, MCM6, DUT, OIP5, AURKB, SPC25, KIF18B, FANCI,
GINS1, H2AZ2, STMN1, EZH2, HMGN2, RACGAP1, PTTG1, BUB1B, HMGCS1, SPAG5, HMGCR, RFC3, SRP9, FOXM1, HMGB2, RBMX, TM9SF3, CHAF1B, TF, FBF1, MCM7, PRC1, PSME2, CEP55, PGAM4,
MNS1, NUCB2, CDKN3, TTK, MKI67, FANCG, HJURP, PCLAF, IL17RB, CDC25C, TPX2, LMNB1, CENPU, ISOC2, EPB41L2, CENPA, MPC2, MCM5, PGM1, ASGR1, SLC25A1, VRK1, CDCA8, NUP85, A1CF,
PBK, H2AX, TRIP13, C2CD5, MYBL2, CHAF1A, CARHSP1, HELLS, CDCA3, NEIL3, SLC37A4, PTMA, SNRPA, NCAPD2, DTL, NCAPH, GGH, EHHADH, TMEM97, CDT1, KIF22, MSH2, CENPE, RFC4, NT5DC2,
MXD3, NUCKS1, NDC80, MTHFD1, ANAPC15, AAAS, ERCC6L, KIF14, EPHX2, VAV3, CCNC, PCBD1, CES3, PSME1, MCM4, PROS1, PIMREG, APOM, SEPHS1, IDH2, PDIA3, PLK4, PAH, ALDH7A1, ITIH3,
RRM1, EXO1, RNASE4, S100A1, HMGB1, KIF23, RFC2, FABP1, KLHDC2, SCD, PYGL, FBXO5, CETN2, ITIH2, RPA3, ADH5, ISOC1, CDC6, E2F1, BRCA1, PDXDC1, HMGB3, ANG, RAD51AP1, UBR7,
DCK, MDH1, SLC25A10, PDIA4, NME4, E2F8, KIF18A, PRCP, SLC2A2, POLA1, WDR76, SLC30A10, SERPINA6, KHK, DSCC1, CENPS-CORT, SDF2L1, CDK2, THOP1, HIRIP3, PAGR1, HIRA, PARPBP, CKAP2, PRPF19,
POLD1, PRMT1, ADH6, CDC23, ASGR2, SHCBP1, HSPD1, HPR, TMPO, HACD3, GPAA1, B4GALT6, CFHR5, SERPINF2, RAB33B, STIL, POLA2, GTSE1, FN3KRP, NUP107, ABCC6, NSMCE4A, FUS, CENPI, CCL16,
CCL15, MSH6, ATAD2, CCDC170, COG7, HNRNPA2B1, RHBG, DNAJC9, IGFBP2, RPS4Y1, PARP16, AURKA, UGP2, POLE2, PPIH, POLR1A, GDPD5, AGBL5, LZTFL1, KIF20B, GYG2, IFITM1, FANCC, GLUL, TROAP,
PIERCE1, SHMT1, SP8, BORA, NFKBIA, PDSS1, F7, TEDC2, HSPB1, ACO1, AKR7A2, SERPIND1, NLRP4, FAM111A, SUV39H1, RMI1, TAF9B, TCTN3, IDI1, UNG, UXT, NASP, AP3S1, CALCA, AMBP,
DEPDC1, SULT1E1, LIME1, SCARA3, XRCC5, GRID1, TMED9, PAQR4, DNTT, MATCAP2, COX16, GPHN, PCYT2, POLE, SLC27A5, GABBR1, GJB1, SQLE, WDR18, ANGPTL8, SRSF1, CCHCR1, FTCD, PLG, ALDH4A1,
PFKFB1, NOX1, ITGB3BP, PCP4, MVD, CYB5B, KDELR2, ACOT7, PAFAH1B3, SERPINA4, DIXDC1, CRIPTO3, GPS1, GALT, ATP6V0E2, AHSG, TCTN2, LIPC, NUDT1, QARS1, LGR5, RANBP1, TMEM106C, SRSF3, GLRX5,
ATP5PF, FHIT, CBX5, PNPLA3, CYP27A1, COPZ1, CRTAP, PM20D1, EEF2, ALAD, SDC2, RBBP7, TCF7, SOAT2, CADPS2, CXADR, DONSON, RAD54L, ARHGAP11A, AGPAT1, H1-10, CCNF, PKLR, PAXIP1, KDM1A,
MIS18A, SFXN1, CRLF1, WRAP53, ACOX2, PTGES3, CPB2, NUDT15, CD99, TAF5, POLE3, ZNF747, MAT2B, AHCY, MELK, HACL2, BUB1, APOC2, NUCB1, LSM2, ACTG2, NCAPG, SLC27A2, KNG1, ERI2,
RHOH, MSMO1, HNRNPA3, BMPR1A, DNAJC7, ALDH18A1, PCNA, ASRGL1, CDKN2C, HMGN3, SLC10A1, TM7SF2, ECHS1, CALML4, SRSF2, TTC31, MATN2, APOC3, METRN, BANF1, GANAB, DHCR7, BCKDHB, TOPBP1, CENPF,
PDK2, NCAPD3, GAMT, ELOVL6, ZNF83, DEK, MAT1A, DBI, SNRNP25, MOCS2, CUTA, CHRNA5, ETNPPL, ECT2, TMA16, LYZ, SPDL1, PYCR1, SLC38A3, RAB26, PRKCB, ACSM5, RIDA, PDLIM1, C8A,
ATP5MC3, TSPAN6, MATR3, ADI1, NUDT6, ELP5, UQCRC2, ZMYND10, IARS2, COQ3, LSM6, CASP8AP2, CS, DAO, PAICS, ACSM2A, FIRRM, KPNA2, PARP1, SPARC, SH3D19, NPM1, GALK1, DBF4, LSM3,
ZNF444, GLYAT, DUSP9, GINS3, HNRNPM, AKR1D1, MYL6B, ARMC1, ZC4H2, AMT, GTF2H4, CRYL1, ABHD17A, SLC17A2, RPS5, LSM5, PDZK1, PPA1, FMR1, MAGED1, SLC25A20, MTTP, COX6C, BPHL, SLC22A5,
REG3A, SUMO2, CBR4, SERPINA7, PCCA, GBA3, RPL36AL, LRIG1, RPUSD2, TUBB, WWOX, VSNL1, CCL20, HGH1, GATM, CAAP1, PRUNE1, CDHR5, BPIFA1, BCL7C, PSIP1, CENPM, RPL36A, TRIM28, TNS3,
AKAP1, TTC38, FANCA, PCK1, UBASH3A, PPP1CC, TLE5, SMARCD2, CALB1, UBE2S, PDIA6, RAB4A, EIF2S3, TMBIM4, PIPOX, AMACR, CDC25B, PPT2, ADD3, PFN1, TBC1D31, IL7, TOR3A, PVRIG, HAAO,
EXOSC9, DTYMK, TNFSF10, SMC3, HNRNPA0, PSRC1, COL1A2, GINS4, ALDOC, RUVBL2, CYP7A1, MRS2, KBTBD4, NUBPL, SDF4, CLN6, ASB9, FAM110A, USP18, SIGMAR1, HNRNPR, CLASRP, MLEC, TUBB4B, VDAC1,
RTRAF, DAG1, CDK2AP2, MCMBP, CCDC86, SNX5, ALDH1B1, FAM169A, IFIT1, ARL6IP1, TKFC, BLM, COX11, SERPINC1, CDX1, DDX11, TACC3, CBX3, EMD, MRPS27, MOGAT2, SERPINA10, CRYBG1, SLC17A4, SLC26A2,
ABCD3, NONO, NDUFS3, HSD17B8, PRPS2, IFITM3, HMGN4, NUP210, MTCH2, ID3, LPAR6, COQ7, SHQ1, MRPL11, HPX, SLC39A7, CKS1B, CHEK1, TCTN1, FGA, TMEM14A, RASGRP1, SERPINA1, POGLUT2, TECR,
EIF2AK2, CANX, USP1, GCHFR, INHBC, QTRT1, NUP93, ERN2, DECR2, DPYSL2, RNF5, UBE2J1, PSMC3, CHPF, GLO1, GCSH, HOXA7, ITGB2, AVPR1B, CEP43, GAS2, PDHA1, BLMH, ARSL, LTB,
S100B, ZWILCH, MGMT, P4HB, MSH5, TM4SF5, ANP32A, DNMT1, ABCG5, HNRNPK, ERH, GTPBP3, CCNO, ANP32E, KANSL1, PRPSAP1, ELAVL1, CFI, ALG12, ANKRD49, CTSV, DDOST, SULT2A1, PRODH2, NR1H4,
THEM6, SCD5, TMX1, PACSIN3, INCENP, BBOF1, PBLD, GTF2I, TPM1, RPL11, VIL1, AGGF1, AGXT, MEX3D, ABAT, SLC2A4RG, TUBGCP4, CPOX, TMEM254, ACP2, FXYD2, NAGPA, TMED7, ST6GALNAC2, NUP37,
GABRA2, FZD5, CD3E, HNRNPD, NUP62CL, TACO1, TPGS2, ZNF318, EIF4H, NDUFV1, GORASP2, DPYS, SNX10, TXNDC5, SEC13, TNKS2, SKA1, PGCKA1, BTBD2, ZNF552, MAZ, SLC6A13, PEBP1, ZNF443, STAP2,
SLC39A14, TLE1, PPIB, DENND1C, DNA2, REPIN1, CYP4F12, POLR2E, QPRT, HTD2, BSG, GPLD1, OLFM4, KLK12, APOE, SEPTIN8, CCND1, NRTN, CA5A, UGT2B28, RALGPS1, PAGE4, BUB3, CYP51A1, ERBB3,
CLINT1, GDI2, AIFM1, IPO5, PPP4C, MACROH2A2, NDUFA3, BHMT, DCTPP1, MAGT1, GPC3, MSH3, PHB2, PTMS, NNT, AK4, INTS5, PLCXD1, CHL1, LRRC59, DNAJC5, TIMELESS, ATAD5, HMGCS2, PRIM1,
EHMT2, ZNF184, SYT2, CACNG4, SORL1, CENPN, ZMYM3, COL5A3, CFB, UPB1, FGL1, CNIH1, EBAG9, ATP7B, EVL, CDK4, GSTM5, HSDL2, NEK4, IQGAP2, HNMT, UNC119, NHERF1, PLCB3, CEBPA,
DNMT3B, SULT1B1, RPL18A, OCEL1, HSD17B7, SF3A3, DNAAF11, YBX2, BAHCC1, USP11, DNAJC15, SPA17, IFITM2, CFHR2, XRCC1, NFYB, SORBS3, CKAP5, PSMA2, KAT8, CD46, THG1L, FZD6, FKBP3, CD7,
KNTC1, TRAT1, CHCHD7, HNRNPF, CCNG1, UROS, EIF2D, PDE3B, NANS, SERINC5, AGPAT2, DEXI, MRNIP, EIF4EBP2, XPO7, YEATS4, NR1I3, HNRNPU, DNAAF5, RIBC2, MAOB, SLC2A6, LRRC19, SORD
